Organism: Homo sapiens
Source: Enrichr library LINCS L1000 Chem Pert
Set type: genes differentially expressed after treatment with a drug or compound
Resource: https://clue.io/

Up-regulated or higher (106):
- CDC14B (cell division cycle 14B)
- MVB12B (multivesicular body subunit 12B)
- ALG8 (ALG8 alpha-1,3-glucosyltransferase)
- FMO3 (flavin containing dimethylaniline monoxygenase 3)
- TGFB2 (transforming growth factor beta 2)
- DNASE1L2 (deoxyribonuclease 1 like 2)
- ACOX1 (acyl-CoA oxidase 1)
- CD80 (CD80 molecule)
- GADD45A (growth arrest and DNA damage inducible alpha)
- ACTG1 (actin gamma 1)
- OSER1 (oxidative stress responsive serine rich 1)
- TMEM50A (transmembrane protein 50A)
- ZWILCH (zwilch kinetochore protein)
- PTK2B (protein tyrosine kinase 2 beta)
- WDR7 (WD repeat domain 7)
- CPD (carboxypeptidase D)
- ABCA5 (ATP binding cassette subfamily A member 5)
- THAP9 (THAP domain containing 9)
- ADI1 (acireductone dioxygenase 1)
- APOOL (apolipoprotein O like)
- EPAS1 (endothelial PAS domain protein 1)
- ACTN2 (actinin alpha 2)
- FKBP1A (FKBP prolyl isomerase 1A)
- CD58 (CD58 molecule)
- NR0B2 (nuclear receptor subfamily 0 group B member 2)
- ADCK2 (aarF domain containing kinase 2)
- CHMP4A (charged multivesicular body protein 4A)
- MYBL2 (MYB proto-oncogene like 2)
- GYPA (glycophorin A (MNS blood group))
- UGCG (UDP-glucose ceramide glucosyltransferase)
- GDI2 (GDP dissociation inhibitor 2)
- AIRIM (AFG2 interacting ribosome maturation factor)
- BBIP1 (BBSome interacting protein 1)
- EHD2 (EH domain containing 2)
- BAZ2A (bromodomain adjacent to zinc finger domain 2A)
- CDH3 (cadherin 3)
- FSCN1 (fascin actin-bundling protein 1)
- MCOLN1 (mucolipin TRP cation channel 1)
- GYG2 (glycogenin 2)
- HLA-DRA (major histocompatibility complex, class II, DR alpha)
- SIRT3 (sirtuin 3)
- KAZN (kazrin, periplakin interacting protein)
- FRS3 (fibroblast growth factor receptor substrate 3)
- FGFR2 (fibroblast growth factor receptor 2)
- ARHGEF3 (Rho guanine nucleotide exchange factor 3)
- ATP2C1 (ATPase secretory pathway Ca2+ transporting 1)
- DIAPH1 (diaphanous related formin 1)
- HLF (HLF transcription factor, PAR bZIP family member)
- KCNJ12 (potassium inwardly rectifying channel subfamily J member 12)
- ITGA8 (integrin subunit alpha 8)
- SYNGR3 (synaptogyrin 3)
- CROCC (ciliary rootlet coiled-coil, rootletin)
- ZNF512B (zinc finger protein 512B)
- ZSWIM1 (zinc finger SWIM-type containing 1)
- APMAP (adipocyte plasma membrane associated protein)
- NPC1 (NPC intracellular cholesterol transporter 1)
- C5 (complement C5)
- CCL25 (C-C motif chemokine ligand 25)
- KLHL26 (kelch like family member 26)
- GID8 (GID complex subunit 8 homolog)
- KCNK7 (potassium two pore domain channel subfamily K member 7)
- CHST5 (carbohydrate sulfotransferase 5)
- GAPVD1 (GTPase activating protein and VPS9 domains 1)
- ZSCAN5A (zinc finger and SCAN domain containing 5A)
- CAT (catalase)
- ARIH1 (ariadne RBR E3 ubiquitin protein ligase 1)
- CRTAP (cartilage associated protein)
- PTPRF (protein tyrosine phosphatase receptor type F)
- CA14 (carbonic anhydrase 14)
- PRKAG2 (protein kinase AMP-activated non-catalytic subunit gamma 2)
- ASRGL1 (asparaginase and isoaspartyl peptidase 1)
- CDHR1 (cadherin related family member 1)
- RPP38 (ribonuclease P/MRP subunit p38)
- ERLIN1 (ER lipid raft associated 1)
- MPP3 (MAGUK p55 scaffold protein 3)
- GGT1 (gamma-glutamyltransferase 1)
- C1orf56 (chromosome 1 open reading frame 56)
- SYT11 (synaptotagmin 11)
- KCND3 (potassium voltage-gated channel subfamily D member 3)
- VCAM1 (vascular cell adhesion molecule 1)
- MAPKAPK5-AS1 (MAPKAPK5 antisense RNA 1)
- TMEM230 (transmembrane protein 230)
- DCAF10 (DDB1 and CUL4 associated factor 10)
- EIF3A (eukaryotic translation initiation factor 3 subunit A)
- SNTB2 (syntrophin beta 2)
- ZNF646 (zinc finger protein 646)
- APOE (apolipoprotein E)
- CPA4 (carboxypeptidase A4)
- CDK13 (cyclin dependent kinase 13)
- CCND1 (cyclin D1)
- EPN2 (epsin 2)
- SLC27A3 (solute carrier family 27 member 3)
- ADD3 (adducin 3)
- ANXA11 (annexin A11)
- KRT5 (keratin 5)
- CCNE2 (cyclin E2)
- JAG1 (jagged canonical Notch ligand 1)
- ALMS1 (ALMS1 centrosome and basal body associated protein)
- ATXN2L (ataxin 2 like)
- GOLGA1 (golgin A1)
- DYRK2 (dual specificity tyrosine phosphorylation regulated kinase 2)
- ASB6 (ankyrin repeat and SOCS box containing 6)
- RPA2 (replication protein A2)
- ENPP1 (ectonucleotide pyrophosphatase/phosphodiesterase 1)
- ATP11B (ATPase phospholipid transporting 11B (putative))
- PID1 (phosphotyrosine interaction domain containing 1)

Down-regulated or lower (108):
- CCNC (cyclin C)
- ATG4A (autophagy related 4A cysteine peptidase)
- ZZEF1 (zinc finger ZZ-type and EF-hand domain containing 1)
- COPZ2 (coat protein complex I subunit zeta 2)
- COCH (cochlin)
- ZSCAN12 (zinc finger and SCAN domain containing 12)
- CCDC25 (coiled-coil domain containing 25)
- CDKN1C (cyclin dependent kinase inhibitor 1C)
- EIF1AX (eukaryotic translation initiation factor 1A X-linked)
- CDC14A (cell division cycle 14A)
- LINC01565 (long independently transcribed non-coding RNA 1565)
- AP1M2 (adaptor related protein complex 1 subunit mu 2)
- CYBB (cytochrome b-245 beta chain)
- ZYX (zyxin)
- NRTN (neurturin)
- HBB (hemoglobin subunit beta)
- APRT (adenine phosphoribosyltransferase)
- CHERP (calcium homeostasis endoplasmic reticulum protein)
- NRSN2 (neurensin 2)
- AURKA (aurora kinase A)
- EPAS1 (endothelial PAS domain protein 1)
- FOXG1 (forkhead box G1)
- NRXN2 (neurexin 2)
- NAV2 (neuron navigator 2)
- CDC14B (cell division cycle 14B)
- AFF1 (ALF transcription elongation factor 1)
- POLR1HASP (POLR1H antisense, pseudogene)
- JMJD7 (jumonji domain containing 7)
- CPNE6 (copine 6)
- IL16 (interleukin 16)
- CHML (CHM like Rab escort protein)
- DNAH6 (dynein axonemal heavy chain 6)
- AQP4 (aquaporin 4)
- CCP110 (centriolar coiled-coil protein 110)
- AOX1 (aldehyde oxidase 1)
- ITGBL1 (integrin subunit beta like 1)
- ZNHIT6 (zinc finger HIT-type containing 6)
- TESK1 (testis associated actin remodelling kinase 1)
- CD55 (CD55 molecule (Cromer blood group))
- COPE (coat protein complex I subunit epsilon)
- KLHL20 (kelch like family member 20)
- ZRSR2 (zinc finger CCCH-type, RNA binding motif and serine/arginine rich 2)
- BIRC3 (baculoviral IAP repeat containing 3)
- IFT81 (intraflagellar transport 81)
- ZNF79 (zinc finger protein 79)
- CRYGB (crystallin gamma B)
- TP53BP2 (tumor protein p53 binding protein 2)
- HFE (homeostatic iron regulator)
- PRKAR1B (protein kinase cAMP-dependent type I regulatory subunit beta)
- NR2E3 (nuclear receptor subfamily 2 group E member 3)
- ZPBP (zona pellucida binding protein)
- BAIAP3 (BAI1 associated protein 3)
- IL27RA (interleukin 27 receptor subunit alpha)
- CRYGC (crystallin gamma C)
- PVR (PVR cell adhesion molecule)
- ZNHIT3 (zinc finger HIT-type containing 3)
- ZNRF4 (zinc and ring finger 4)
- ADRA1A (adrenoceptor alpha 1A)
- SHC1 (SHC adaptor protein 1)
- ALCAM (activated leukocyte cell adhesion molecule)
- ZP2 (zona pellucida glycoprotein 2)
- BEND5 (BEN domain containing 5)
- CSNK2A1 (casein kinase 2 alpha 1)
- CCDC7 (coiled-coil domain containing 7)
- RETREG2 (reticulophagy regulator family member 2)
- CDC45 (cell division cycle 45)
- ATPAF2 (ATP synthase mitochondrial F1 complex assembly factor 2)
- CYTH1 (cytohesin 1)
- CNOT8 (CCR4-NOT transcription complex subunit 8)
- IL1R1 (interleukin 1 receptor type 1)
- ZNF84 (zinc finger protein 84)
- NPHS2 (NPHS2 stomatin family member, podocin)
- EHD2 (EH domain containing 2)
- CHRNG (cholinergic receptor nicotinic gamma subunit)
- EBP (EBP cholestenol delta-isomerase)
- CSPG4 (chondroitin sulfate proteoglycan 4)
- PPP1CA (protein phosphatase 1 catalytic subunit alpha)
- ATF6 (activating transcription factor 6)
- CLN3 (CLN3 lysosomal/endosomal transmembrane protein, battenin)
- PTGDR (prostaglandin D2 receptor)
- MMP1 (matrix metallopeptidase 1)
- ZNF783 (zinc finger protein 783)
- CD47 (CD47 molecule)
- ARHGAP33 (Rho GTPase activating protein 33)
- ZNHIT1 (zinc finger HIT-type containing 1)
- IKBKE (inhibitor of nuclear factor kappa B kinase subunit epsilon)
- ZNF93 (zinc finger protein 93)
- ZNHIT2 (zinc finger HIT-type containing 2)
- ERN1 (endoplasmic reticulum to nucleus signaling 1)
- DYRK1B (dual specificity tyrosine phosphorylation regulated kinase 1B)
- ADAM17 (ADAM metallopeptidase domain 17)
- ZSCAN16 (zinc finger and SCAN domain containing 16)
- B9D2 (B9 domain containing 2)
- ZNF839 (zinc finger protein 839)
- GFPT1 (glutamine--fructose-6-phosphate transaminase 1)
- EFCAB11 (EF-hand calcium binding domain 11)
- COX7B (cytochrome c oxidase subunit 7B)
- COX7A2 (cytochrome c oxidase subunit 7A2)
- DRD1 (dopamine receptor D1)
- NPHS1 (NPHS1 adhesion molecule, nephrin)
- MAPKBP1 (mitogen-activated protein kinase binding protein 1)
- ARID3B (AT-rich interaction domain 3B)
- EXT2 (exostosin glycosyltransferase 2)
- FH (fumarate hydratase)
- ADO (2-aminoethanethiol dioxygenase)
- OPRM1 (opioid receptor mu 1)
- ZNF787 (zinc finger protein 787)
- BHLHE40 (basic helix-loop-helix family member e40)

Gene list: CPC017 SKB 24H-zk 164015-10.0
